Unfolded Proteins Cytosol Nucleus GSE65504 1
Mus musculus, Enrichr library RNAseq Automatic GEO Signatures Mouse

Study: GSE65504
Set type: genes differentially expressed between conditions of a GEO RNA-seq study

Up-regulated or higher (250):
4930562C15Rik, Acrbp, Acss3, Acvr2b, Adgra3, Aen, Afp, Akr1c13, Amigo3, Ang, Aoc2, Ap3s1-ps1, Apaf1, Arhgap21, Arl8a, Asb18, Atf3, Atp10d, B430203G13Rik, Best1, Bhmt2, Brd2, Btg2, C4b, Camk2b,
Carhsp1, Catsper2, Ccdc117, Ccdc159, Cd1d1, Cd274, Cdkn1a, Ceacam1, Celf3, Ces1g, Cfap91, Chd4, Col12a1, Col18a1, Csnk2b, Csrnp2, D630045J12Rik, Dffb, Disp2, Dmrt2, Dnaja4, Dync1h1, Dync1li1, Efnb1, Egfl7,
Epop, Fam53b, Fbxw19, Foxo3, Gapdh, Gdpd5, Gm10155, Gm10240, Gm10364, Gm10382, Gm12191, Gm12696, Gm13328, Gm13370, Gm16523, Gm17137, Gm18537, Gm21244, Gm3375, Gm45015, Gm4691, Gm5464, Gm6565, Gm7224, Gm7887,
Gm8217, Gm8675, Gm8797, Gm9392, Gnat1, Gng7, Gpkow, Gpr21, Gpr26, Gstt3, Gtf3c4, Gtse1, Gsr, H2bc13, H2bc14, H2bc22, Hmcn2, Hmox1, Hnrnpa1, Homer2, Cpd, Hspa8, Hsph1, Htr2b, Huwe1, Igf2r,
Il11, Il17f, Inka2, Ino80b, Isg15, Itga4, Itgb4, Kbtbd7, Kcnab2, Kcnh2, Kctd11, Kdm2a, Kdm7a, Kif5a, Klhl42, Kmt2a, Lama5, Letm2, Lrrc57, Mab21l3, Mafg, Mamstr, Map1a, Map3k14, Map3k20,
Mdm2, Mettl21c, Mical1, Mllt11, Mme, Mmp9, Mplkipl1, Mreg, Mroh2a, Mrpl48, Mybl1, Naa25, Ncf2, Nfe2l2, Nfkbie, Niban3, Nid1, Nme2, Nol4l, Notch4, Nploc4, Nudt6, Nup205, Oser1, Osgin1,
Pcdha1, Pcdha9, Pcdhga2, Perm1, Pheta1, Plekha2, Plk-ps1, Pmaip1, Pnpo, Ppfibp2, Prag1, Prl8a1, Prpf8, Psg23, Psma1, Psmb6, Psmc2, Psmc4, Psmd2, Psmd3, Psmd4, Ptgs2, Ptk2b, Ptpn14, Pzp2,
Rab40c, Ramp2, Rapgef3, Rasgrp2, Rbm4, Rdh12, Rdh9, Rictor, Rit1, Rmc1, Rnf169, Rnf213, Rpl19-ps4, Rpl24, Rpl27rt, Rpl29, Rps27a, Rpsa-ps11, Sac3d1, Sema6c, Sesn2, Sirt4, Skint4, Slc19a2, Slc2a10,
Slc2a9, Slc38a6, Slc4a11, Slc7a14, Slc8b1, Slco1a6, Slco6c1, Smim3, Sorcs2, Sptan1, Sqstm1, Stip1, Syk, Sympk, Syne2, Tbc1d2, Tfcp2l1, Tmc4, Tmem42, Tmem43, Tmem72, Tmem81, Tnfrsf10b, Tnfsf13b, Traf4,
Trim43c, Triml1, Trp53inp1, Trrap, Ttll3, Txnl4a, Ubb, Ubb-ps, Ubc, Ube2o, Ubqln1, Ubr4, Urm1, Usp5, Utp20, Vcp, Vmn1r-ps128, Vmn1r139, Vmn1r65, Ydjc, Zbtb39, Zfand2a, Zfp811, Zmat3

Down-regulated or lower (250):
5730596B20Rik, Dkk3, Hmgb2, Magi3, Crebzf, Zfp639, Pcdh18, Rbpj, Grem2, Fahd1, Smad6, Pdk1, Cxcl5, Tmem87a, Arhgap5, Palld, Tafa5, Skil, Atg3, Arhgap29, Ro60, Ankrd1, Nr4a1, Thbd, Lgalsl,
Eml1, Zfp113, Rsph3a, Cmpk1, Plau, Rbbp9, BC024978, Klf2, Erfe, Atxn1, Foxn2, Pdp1, Zmym5, Plgrkt, Gabpb2, Lactb2, S1pr3, Arl6ip6, Gm20775, Wnt5a, Nr4a2, Fancf, Far1, Pdgfra, Fchsd2,
Prickle2, Pde6g, Ublcp1, Peg12, Tcf4, Mylip, Myc, Mtus2, Rmnd1, Zfp518a, Crk, Meis1, Zfp143, Cxcl12, Timeless, Vgll3, Ackr3, Ank, Uaca, Cfap97, Zhx1, Dpysl2, Steap2, Tpbg, Chpt1,
Rap2c, Cebpd, Vmp1, Chd2, Nek7, Krcc1, Prrx1, Zfp942, Cyld, Naip5, 5730455P16Rik, Smc6, Ankrd44, Nr2f2, Dclre1a, Rhobtb3, Sdc2, Lmbrd1, Rnf139, Cdc42ep3, Fzd1, B230219D22Rik, Klf13, Ptgfr, 1700028K03Rik,
Cytip, Thg1l, Igf1, Gpr149, Zfp943, Mospd2, Spry2, Prkci, Id4, Nfia, Seh1l, Mitf, Sorcs3, Cand2, Smad9, Gtf2a2, Pik3r1, Smim10l1, Rnft1, Eps8, 1600012H06Rik, Tfam, Etv1, Mecom, Sike1,
Ccn4, Golga1, A130010J15Rik, Zfp397, Zfp696, Zfr, Lmo4, Exoc5, Pde4b, Shox2, Guf1, RP23-316L10.2, Pwwp3b, Sgpp1, Cited2, Kcna4, Selenof, Tbx15, Ca13, Asap1, Mef2c, Epha7, Gm5934, Btg1, Runx1t1,
Tiparp, Prss23, Gas2, Dus4l, Hoxa5, Stat3, Xiap, Sestd1, Fgf7, Rps6ka6, Zbtb44, Zc2hc1a, Mcc, Atf7ip, Zfp141, Dennd6a, Osmr, Bmp2k, Zfp955a, Lactb, Sox4, Mtus1, Ghr, Fhdc1, Ifit2,
Arf6, Kif18a, Il1r1, Plscr2, Sgo1, Amigo2, Ccni, Hes1, Ptx3, Jrkl, Tmpo, Hdac9, Pex2, Smad7, Sertad4, Tacc1, Kmt5b, Mios, 2610008E11Rik, Gm5141, Mbtps2, Slc39a1, Zfp36l2, Snx5, Pno1,
Bnc1, AW549877, Vcam1, Cyp1b1, Hoxa2, Rcor3, Fgf10, Elk3, Tsc22d2, Angpt1, Snai2, Prmt6, Adamts5, Adamts1, Fignl1, Bbip1, Dtymk, Bdnf, Cavin4, Fhl3, Zfp62, Trim23, Cmtr2, Gm14444, Ripor2, Hemk2,
Nipal1, Foxf2, Ovca2, Marcks, Nip7, Mplkip, Lnx2, Fbxl3, Nr2f1, Cisd2, Trib2, Zfp493, Wtap, Cav2, Rbm45, Socs6, B3galnt1, Cep15, Filip1l, Nudcd1, Eif4a2, Emx2, LHFP, Rassf2
